Gene list: CB-69-KJ83_0.1uM
Species: Homo sapiens
Database: Harmonizome dataset NIBR DRUG-seq U2OS MoA Box Gene Expression Profiles
Description: Dose=0.1uM (Novartis)
Set type: drug perturbation
Association: gene-drug perturbation associations by differential expression of gene following drug perturbation
Measurement: gene expression by RNA-seq

Increased expression (1):
- FAM151B (family with sequence similarity 151 member B)
